Set: CRCGN016_MCF10A.WT.HP_24H:P14
Species: Homo sapiens
Database: Harmonizome dataset Carcinogenome Chemical Perturbation Carcinogenicity Signatures
Description: 5-nitro-o-anisidine 33.03 um perturbation at 24 h in MCF10A.WT.HP (Carcinogenome)
Set type: small molecule perturbation
Association: gene-small molecule perturbation associations by differential expression of gene following small molecule perturbation
Measurement: gene expression by L1000 assay

Increased expression (446):
NFKBIE, ST3GAL5, RRS1, ADGRE5, KDM5A, SH3BP5, NOTCH1, MMP2, RSF1, RAB21, ARL4C, CRELD2, LRRK1, DNMT3A, PIK3CA, BAK1, CPA4, MYBL1, ISYNA1, CD2AP, RAP2A, FAT1, NR1H2, TIMP2, RASA2,
EMSY, RIPK1, STIMATE, MMP23B, PNMA8A, IGSF6, MKNK1, USP20, SCN2A, PLEKHJ1, PRKX, RNF115, MOB3B, HTRA1, SLC4A8, SMIM40, SUPV3L1, CLEC10A, PMAIP1, BAMBI, CPSF4, PPOX, C5, AAMDC, DENND1B,
ITFG1, MYCL, VCPIP1, TRAPPC6A, CCR5, TGFB3, TESK1, INPP4A, SCN8A, ANKRD6, TSPOAP1, ZBTB48, APOL3, TAF5L, TREML2, ZFYVE9, FSD1, STARD5, STK38L, OTULINL, LRIG2, ANXA4, PEG10, OLFM4, TRHR,
TCEA2, SLAMF8, BMP4, CASP1, PKN1, CIAO3, CAPN5, TERT, DKK3, SLC5A2, HYOU1, PLA2G7, HSD17B6, CTSD, APOE, KRT32, DDAH1, SULF1, EPHB1, ARHGAP8, TCL1B, TREM2, ZNF225, KIAA0319L, NLRP2,
HABP2, STAT4, ARFGEF1, CCN3, ADGRG1, ZNF34, ZMIZ1, SAP25, LSP1, LRRC37A3, SEMA4F, PEX6, NEDD9, SSBP3, SIGLEC9, MPC2, IFNAR1, LPAR3, GRK3, ADAM9, CRNKL1, GABRG2, FPR3, SOX2, IDO1,
CXCL11, ALPL, ZNF395, GNGT2, TRIM13, EMX1, SOCS1, RLN1, PPP1R13B, DHX35, CD38, CRLF2, FAM90A1, UBE2W, RTN1, WDR7, TNFRSF11A, MEST, THAP12, PTMS, BUB1B, FGFR2, CD247, CHST4, ACVRL1,
ACVR2B, ARHGAP22, AKAP5, CD101, CSPP1, ARID4A, MTMR14, CELA3A, BCL2L14, ARHGEF38, PRKCI, TREH, ACP5, NT5E, THSD4, KAT2B, CHD6, SMG9, VTCN1, ICAM5, PARM1, PRKCE, DLX5, FOS, OVOL3,
BTBD8, P2RY4, IKBKE, RAI14, HBZ, DOT1L, FGFR4, PAX8, DDX11, ANKMY1, SLC35A1, TCIRG1, SNAPC4, TIMM22, CLIC2, CYP4B1, ANXA11, CLNS1A, PLAAT2, LYN, RALYL, AP2A2, PPP1R9A, PEA15, TRIM49D2,
RASSF9, FAM3C, MOCS1, PRSS16, UVRAG, WASHC5, FANCF, MAPK12, CRYGA, PAK1IP1, ENC1, ZNF696, POLI, GADD45A, ZNF273, ZNF155, TMEM8B, ZNF550, PYY, DOCK4, RIC3, LGALS4, PNPLA6, CISH, NDE1,
CHRNA10, GDAP2, PTPN4, CABP1, FAM76A, H2BC21, DIPK1A, BCL11A, ADAMTS12, CXXC4, FGD2, MTOR, OBP2A, TDRD12, NSUN5, FOXH1, JHY, YIPF3, ZNF215, GRB7, FAM246A, NFE2L3, ZSCAN9, BEST2, TOR3A,
CABYR, WDR41, ITGA8, SLC6A12, LNPEP, ZNF154, SCAI, PHC1, TCF7L1, ZNF337, ZNF257, KMT2D, KCNA5, SEC31B, SSX1, TERF1, SPIN2A, ZNF492, NCAN, CERK, DNAI4, DYRK4, LEFTY1, RASL10A, GAGE1,
DEPP1, DNAH2, SGSM3, CTBP2, NIPSNAP3B, PTPRU, AMIGO2, VAC14, IPO8, H2AC4, PCDHGA9, ARMCX5-GPRASP2, LINC02854, RGPD1, EFR3B, MFGE8, TRAPPC11, A2M, CDK3, SLAMF7, FRMPD4, PLEKHO2, ARHGEF9, TAS2R4, KDM8,
LYZL6, APOBR, MAP9, PITPNM3, BLNK, ZNF253, CXCL9, NDUFAF5, KCTD14, GPN2, DIPK2B, ZNF93, TAS2R13, RHCE, OMD, PDAP1, IAPP, ZBTB7C, NXF3, GPR27, ZNF682, RAI2, ZNF549, ADCYAP1, ABCC10,
SARS2, ARID5B, SLC6A5, INHA, CELA3B, TM6SF1, LOC100652777, ZNF710, HPGDS, MS4A2, UPP1, CUZD1, GUCY2F, SNCB, GRAPL, ZNF74, PRDM10, GABBR2, MARK1, TCEANC2, OR7E24, CCDC28A, CHST5, KLRF1, TMEM70,
BFSP1, PTPRK, GHSR, PVRIG, ANKRD34C, FANCE, OR2H1, MTMR12, MACO1, ELL3, EXT1, EDN1, NABP1, DOC2A, KIR3DL1, TAF6L, ZNF324, CASS4, JADE3, PYHIN1, VAMP1, TEP1, APIP, TFCP2, ZCCHC2,
XIAP, NANOG, ARHGAP25, N4BP2L1, TAF4B, GTPBP10, UPK1A, ADAM21, CA7, SIRT6, ERN1, RAB36, CD84, PTK2B, PSMB9, SP4, MARK2, PLPP6, DCAF15, MRPS10, SLC15A3, TAS2R1, PDE9A, PAPOLG, NPDC1,
TENT4A, TRPC7, ZNF227, C4BPA, NRXN1, OR10H3, ZNF440, CTNNBIP1, PRODH, APBA2, MUC2, RNF146, ZNF221, GAB2, CYTH4, ROBO3, PTPN7, NT5DC3, TAS2R3, P2RX7, PLEKHM1, RHOBTB2, GDAP1, LMAN1L, KLF3,
HMCES, MSR1, INPP5K, KALRN, ZNF124, UPK2, STX8, JCHAIN, C2CD3, GSTM4, MGAM2, RNF186, IFT74, BAX, VASH1, ZXDC, ATP6V1B1, P2RY14, NAA11, LOC100996750, ELK4

Decreased expression (113):
- BASP1 (brain abundant membrane attached signal protein 1)
- HEATR1 (HEAT repeat containing 1)
- HAT1 (histone acetyltransferase 1)
- PGAM4 (phosphoglycerate mutase family member 4)
- OXA1L (OXA1L mitochondrial inner membrane insertase)
- ISOC1 (isochorismatase domain containing 1)
- BID (BH3 interacting domain death agonist)
- PCCB (propionyl-CoA carboxylase subunit beta)
- MRPL12 (mitochondrial ribosomal protein L12)
- NSDHL (NAD(P) dependent 3-beta-hydroxysteroid dehydrogenase NSDHL)
- KIF20A (kinesin family member 20A)
- IFRD2 (interferon related developmental regulator 2)
- GTF2E2 (general transcription factor IIE subunit 2)
- PRDX1 (peroxiredoxin 1)
- UBE3C (ubiquitin protein ligase E3C)
- NDUFAF3 (NADH:ubiquinone oxidoreductase complex assembly factor 3)
- TSPAN3 (tetraspanin 3)
- TMEM185B (transmembrane protein 185B)
- ATP6V0E1 (ATPase H+ transporting V0 subunit e1)
- ALDOC (aldolase, fructose-bisphosphate C)
- LRP10 (LDL receptor related protein 10)
- CASC3 (CASC3 exon junction complex subunit)
- EIF4EBP3 (eukaryotic translation initiation factor 4E binding protein 3)
- FASTKD5 (FASTK mitochondrial RNA regulator 5)
- LAGE3 (L antigen family member 3)
- UBB (ubiquitin B)
- ALDH18A1 (aldehyde dehydrogenase 18 family member A1)
- PGM1 (phosphoglucomutase 1)
- TMED1 (transmembrane p24 trafficking protein 1)
- THAP11 (THAP domain containing 11)
- MSMO1 (methylsterol monooxygenase 1)
- ELAVL1 (ELAV like RNA binding protein 1)
- CTSL (cathepsin L)
- IST1 (IST1 factor associated with ESCRT-III)
- MCM3 (minichromosome maintenance complex component 3)
- HSPE1 (heat shock protein family E (Hsp10) member 1)
- CLTC (clathrin heavy chain)
- PRMT5 (protein arginine methyltransferase 5)
- VAT1 (vesicle amine transport 1)
- NME4 (NME/NM23 nucleoside diphosphate kinase 4)
- MARCHF7 (membrane associated ring-CH-type finger 7)
- ANKRD17 (ankyrin repeat domain 17)
- JPT1 (Jupiter microtubule associated homolog 1)
- ARFIP2 (ARF interacting protein 2)
- SLC35B1 (solute carrier family 35 member B1)
- ATP5MC3 (ATP synthase membrane subunit c locus 3)
- F8A2 (coagulation factor VIII associated 2)
- INPP1 (inositol polyphosphate-1-phosphatase)
- ITPRID2 (ITPR interacting domain containing 2)
- RTCB (RNA 2',3'-cyclic phosphate and 5'-OH ligase)
- CDK6 (cyclin dependent kinase 6)
- BDH1 (3-hydroxybutyrate dehydrogenase 1)
- DARS1 (aspartyl-tRNA synthetase 1)
- ZNF106 (zinc finger protein 106)
- DDX5 (DEAD-box helicase 5)
- CDC23 (cell division cycle 23)
- TM9SF1 (transmembrane 9 superfamily member 1)
- MAP4K4 (mitogen-activated protein kinase kinase kinase kinase 4)
- WDR12 (WD repeat domain 12)
- MKRN2 (makorin ring finger protein 2)
- NDN (necdin, MAGE family member)
- ITM2A (integral membrane protein 2A)
- WDR83OS (WD repeat domain 83 opposite strand)
- RAMP1 (receptor activity modifying protein 1)
- JAK1 (Janus kinase 1)
- RTRAF (RNA transcription, translation and transport factor)
- ANXA5 (annexin A5)
- MDH1 (malate dehydrogenase 1)
- CWC25 (CWC25 spliceosome associated protein)
- LDHD (lactate dehydrogenase D)
- REEP5 (receptor accessory protein 5)
- RPL21 (ribosomal protein L21)
- ETNPPL (ethanolamine-phosphate phospho-lyase)
- MAN2B1 (mannosidase alpha class 2B member 1)
- HLA-DRB3 (major histocompatibility complex, class II, DR beta 3)
- MSRB1 (methionine sulfoxide reductase B1)
- MRPS7 (mitochondrial ribosomal protein S7)
- CDK4 (cyclin dependent kinase 4)
- XRCC5 (X-ray repair cross complementing 5)
- CHI3L2 (chitinase 3 like 2)
- SEC61A1 (SEC61 translocon subunit alpha 1)
- YARS1 (tyrosyl-tRNA synthetase 1)
- TRPC4AP (transient receptor potential cation channel subfamily C member 4 associated protein)
- STMN1 (stathmin 1)
- MRPS2 (mitochondrial ribosomal protein S2)
- PRL (prolactin)
- PPP1CC (protein phosphatase 1 catalytic subunit gamma)
- PPP2R3C (protein phosphatase 2 regulatory subunit B''gamma)
- HDAC2 (histone deacetylase 2)
- NPY (neuropeptide Y)
- RHOA (ras homolog family member A)
- JTB (jumping translocation breakpoint)
- CYTL1 (cytokine like 1)
- FABP5 (fatty acid binding protein 5)
- CDC42SE1 (CDC42 small effector 1)
- SPAG7 (sperm associated antigen 7)
- MYC (MYC proto-oncogene, bHLH transcription factor)
- LIPG (lipase G, endothelial type)
- TFG (trafficking from ER to golgi regulator)
- GFPT1 (glutamine--fructose-6-phosphate transaminase 1)
- ZNF185 (zinc finger protein 185 with LIM domain)
- PSMB5 (proteasome 20S subunit beta 5)
- ODAM (odontogenic, ameloblast associated)
- UQCR10 (ubiquinol-cytochrome c reductase, complex III subunit X)
- NIP7 (nucleolar pre-rRNA processing protein NIP7)
- CRISPLD2 (cysteine rich secretory protein LCCL domain containing 2)
- TRIP12 (thyroid hormone receptor interactor 12)
- C1QTNF3 (C1q and TNF related 3)
- IARS1 (isoleucyl-tRNA synthetase 1)
- AKAP8 (A-kinase anchoring protein 8)
- CXCL6 (C-X-C motif chemokine ligand 6)
- SIRAL2 (SIR2 antiphage like 2)
- CDC123 (cell division cycle 123)
